Organism: Homo sapiens
Source: Harmonizome dataset CM4AI KOLF21J CRISPRi Gene Perturbation Atlas
Set type: gene perturbation
Association: gene-gene perturbation associations by differential expression of gene A following perturbation of gene B
Measurement: gene expression by RNA-seq

Increased expression (247):
P2RY4, MS4A4E, SLC26A9, MBLAC1, SLC25A45, OSR2, APLN, SH2D6, ELSPBP1, UCP3, SLC30A4, SSTR5, CDH5, VTN, TAS2R9, NTRK1, CFHR3, HMGCLL1, CST11, SLC6A18, CD274, CD5, AGTR1, NYAP2, SLC6A4,
C19orf67, SERF1B, RAPSN, SLC39A12, PTGS2, LGALS4, SPHK1, THSD1, TP53INP2, RAMP1, TLDC2, FGF4, CCDC83, BTBD16, AVP, ATOH1, SFTPC, F7, C3orf22, CD68, TTLL8, CX3CR1, LRRC63, GPR101, NAA11,
OR52H1, B3GNT8, CD3G, C3orf85, EIF2S3B, MCHR2, TRPC7, RHCG, PDF, SMLR1, SLC2A5, TMPRSS6, SMPX, WDR64, FOXC1, TTLL13, CCN6, ANKRD42-DT, CIMIP3, NPIPA6, FAM246C, LOC124902436, ZNF593OS, H4C11, GNG5B,
CTXND1, H2BC12L, DUSP29, GC, RAB35, GRAP, IL9, UROC1, CBLN3, GAST, PCDHB10, TLE6, ARL5C, CAPN14, SLFN14, RAB44, ZNF436, NHLRC4, TPTE, OR8G5, HTR3E, OSTN, FOXD4L5, WNT9B, GPR132,
TIMD4, SAMD11, PGA5, EXOC3L1, KLRF1, SPDYE6, BMX, EMX2, SLC4A1AP, PLET1, KCNF1, TTC9B, PCDHGA4, NUPR1, LMOD3, TEKT2, CATIP, MAP3K19, CYP2A6, NOX1, APOH, ACOX2, CCDC152, MYF6, GLYATL3,
GAGE10, CT55, OR56A3, LCT, RSPH10B2, KLK6, ANKMY1, UTS2R, LDLRAD2, INSL4, CNR2, CNR1, CXorf58, SLC17A6, MB, BTG4, PDK4, NLRP14, OTOP2, CDH17, CHST14, HLA-DQA1, PTPN22, PRR35, CTXN2,
IL9R, BSPH1, ITGB6, CRYBA1, SLC17A8, RBM20, ITGAX, MAGEA12, C5AR2, ACKR3, SDSL, ACKR1, GPRC5D, PGM5, RAB7B, C5orf46, POU3F2, POTEF, GPRC5A, ANGPTL3, SLCO1C1, FGF16, CHRM1, SPNS3, GH1,
ALLC, NRGN, CD3D, OR9Q1, NPC1L1, IFNE, CPZ, ABRA, SMIM22, TMIGD3, TCN1, IRX1, CEACAM16, NDUFA12, PTK6, SLC25A6, PCDHB12, POMC, C1QTNF12, ATP10A, MRPS9, UQCR10, C19orf73, COL20A1, NMBR,
GOLGA3, SCOC, LSR, GPR82, SRI, AURKC, CHML, LRRC41, SPI1, CBX6, FBXO40, SLC38A3, EIF2AK3, SOWAHC, MPIG6B, CDK20, LPAR5, ZBTB25, ZNF77, CACNB1, ZNF397, DECR2, HTR2C, PACSIN3, SLF2,
RTN4RL2, SH2D2A, TSG101, EPB41L5, SPDYE21, DDX51, NKAPD1, LASP1NB, SRSF11, IPO11, TBC1D2B, RPL3, PAPPA2, HMGCR, RAD54B, CNOT3, VKORC1, UGP2, FAAP100, BCLAF3, HECTD1, PRPF3

Decreased expression (107):
CCDC196 OXTR PARP16 GDE1 BRICD5 MYO1A TENM4 CAMK1G GRM6 CLEC2L CBR3 GABRG1 ARGFX TMEM86A LCP1 MRPL53 UGT1A8 ALPG TGIF2 MIP BHLHA9 AXDND1 BBS5 TUBA3D FOXD1
COX7A1 ERBB4 GJA4 SIX6 NPPC RSPH6A NOS2 BTNL2 ERICH6B F2RL2 NPFFR1 MSMP STRC RWDD2B CFAP299 NGB CYP46A1 MAP10 HSF5 CEACAM19 OSBPL7 HNRNPH1 ZNF354A IVNS1ABP NRDC
ZFPL1 USPL1 CDKL3 RNASEH2A SLA GARIN2 NTF4 GREB1 CHP2 ECHS1 MMP21 OTX1 BAIAP3 TRAPPC8 LDB2 C19orf44 SELENOS TCHP AMMECR1 UNC13D MAN2A1 MFAP1 ARHGEF17 LSS PGAP1
ITGA10 TTN LIPT2 CUBN C12orf43 GOLGA6L7 MRTFB IFNAR2 CUL7 SLC35A2 DNAJC15 LMO2 LONRF2 TP73 THAP1 HSD11B1 FAM135A ASB14 BLVRB C1GALT1 LACC1 RNF41 PCSK7 SEC63 PFDN1
CSRNP2 ANGPTL1 FOXD3 MRAS AP3M2 CPEB1 PREB

Gene list: DNAJC5
DnaJ (Hsp40) homolog, subfamily C, member 5. This gene is a member of the J protein family. J proteins function in many cellular processes by regulating the ATPase activity of 70 kDa heat shock proteins. The encoded protein plays a role in membrane trafficking and protein folding, and has been shown to have anti-neurodegenerative properties. The encoded protein is known to play a role in cystic fibrosis and Huntington's disease. A pseudogene of this gene is located on the short arm of chromosome 8. [provided by RefSeq, Nov 2010] (NCBI Entrez Gene Database, 80331)
